Organism: Homo sapiens
Source: Harmonizome dataset Carcinogenome Chemical Perturbation Carcinogenicity Signatures
Set type: small molecule perturbation
Association: gene-small molecule perturbation associations by differential expression of gene following small molecule perturbation
Measurement: gene expression by L1000 assay

Increased expression (49):
- WIF1 (Wnt inhibitory factor 1)
- BMP4 (bone morphogenetic protein 4)
- GNAI1 (G protein subunit alpha i1)
- SNAP25 (synaptosome associated protein 25)
- COMP (cartilage oligomeric matrix protein)
- TLR4 (toll like receptor 4)
- MAMLD1 (mastermind like domain containing 1)
- GADD45A (growth arrest and DNA damage inducible alpha)
- NFATC3 (nuclear factor of activated T cells 3)
- CCL2 (C-C motif chemokine ligand 2)
- CGRRF1 (cell growth regulator with ring finger domain 1)
- TRAK2 (trafficking kinesin protein 2)
- DENND2D (DENN domain containing 2D)
- METTL4 (methyltransferase 4, N6-adenosine)
- KCNJ8 (potassium inwardly rectifying channel subfamily J member 8)
- HLA-DRA (major histocompatibility complex, class II, DR alpha)
- SMN2 (survival of motor neuron 2, centromeric)
- AP1AR (adaptor related protein complex 1 associated regulatory protein)
- ID2 (inhibitor of DNA binding 2)
- SDHD (succinate dehydrogenase complex subunit D)
- DNAJB14 (DnaJ heat shock protein family (Hsp40) member B14)
- SGCB (sarcoglycan beta)
- ZNF8 (zinc finger protein 8)
- HAUS3 (HAUS augmin like complex subunit 3)
- NSG2 (neuronal vesicle trafficking associated 2)
- KRABD4 (KRAB domain containing 4)
- SYT1 (synaptotagmin 1)
- PKIA (cAMP-dependent protein kinase inhibitor alpha)
- STXBP3 (syntaxin binding protein 3)
- RGS4 (regulator of G protein signaling 4)
- SNX11 (sorting nexin 11)
- CARTPT (CART prepropeptide)
- WDR47 (WD repeat domain 47)
- GSTCD (glutathione S-transferase C-terminal domain containing)
- EGR4 (early growth response 4)
- GPR21 (G protein-coupled receptor 21)
- GPR65 (G protein-coupled receptor 65)
- ITGA8 (integrin subunit alpha 8)
- MRPS10 (mitochondrial ribosomal protein S10)
- ELOVL6 (ELOVL fatty acid elongase 6)
- VPS33A (VPS33A core subunit of CORVET and HOPS complexes)
- AIRIM (AFG2 interacting ribosome maturation factor)
- STARD8 (StAR related lipid transfer domain containing 8)
- CCND1 (cyclin D1)
- ANAPC10 (anaphase promoting complex subunit 10)
- INTS7 (integrator complex subunit 7)
- FPGT (fucose-1-phosphate guanylyltransferase)
- CYCS (cytochrome c, somatic)
- TCEAL1 (transcription elongation factor A like 1)

Decreased expression (81):
KRT14 HMG20B AKT1 TKT PLOD3 CHIC2 MVP ETFB PLK1 COG4 MSN DSG2 GFUS CLTB DYNLT3 CD81 PSMB8 KIF2C EIF4G1 STUB1 BASP1 PTOV1 CSK NT5DC2 VAT1
GRINA LRPAP1 PNPLA6 FABP5 FPGS PSMD2 MTA1 TBC1D10B EXOSC4 CDC20 HNRNPUL1 ATP13A1 XPO7 PLCB3 FSTL3 MZT2B ABCF3 TMEM214 NFKBIA HSPB1 GIPC1 LOC112694756 PRKCD ARFIP2 CDK6
RBM42 CARMIL1 SORBS3 ATP5F1D KDELR1 TRIP10 CDC25B CARM1 DNM2 SSH3 CDC42BPB PPP1R13L AATF PFN1 ZDHHC24 DYNC1H1 BRMS1L TP53 SPAG7 PES1 ARFGAP1 BCR UPK1B ILK TNFRSF10B
PNKP DDIT4 DEF6 FAM50A SEC61A1 SCAP

Gene set: CRCGN017_MCF10A.WT.HP_24H:O03
UnTrt perturbation at 24 h in MCF10A.WT.HP (Carcinogenome)
